Assesment Dot1L Direct E14 GSE95832 1
Mus musculus, Enrichr library RNAseq Automatic GEO Signatures Mouse

Study: GSE95832
Set type: genes differentially expressed between conditions of a GEO RNA-seq study

Up-regulated or higher (250):
Naaa, Dnah7a, Cnr1, Kcna6, P2rx5, Synj2, Akr1b8, Gabrd, Cnih3, Trpc5, 1600029O15Rik, Sphkap, Rftn2, Rasef, Siae, Cbs, Glt28d2, Fibin, Rbm11, Syt4, Krt79, Dio2, Parp12, Cx3cr1, Cpxm2,
Slc1a3, Gamt, Ptpre, Bfsp2, Tcf15, Dcaf12l1, Slc7a10, Nppc, Larp6, Gstk1, Cfap251, Jade2, Thrsp, Dact1, Popdc3, Rhbg, Hrk, Rab27b, Trbc2, Trhr, Prom2, Phf19, Dact2, Necab1, Mab21l2,
Rassf10, Fam217b, Hydin, G0s2, Ppp1r1b, Foxn4, Ccdc182, Cilp, Parvg, Myo1a, Cemip, Cebpa, Dglucy, Nab2, Ahrr, Glra2, Ctss, Trem2, Grk3, Tppp3, Slc24a4, Tpd52, Btbd17, Pcdh20, Sec24d,
Pcdh7, Tmem150c, Pik3c2g, Fam107a, Gsap, Ucma, Sack1f, Alcam, Optn, Tnc, Thsd7b, Cybrd1, Gpr55, Optc, Pdlim3, Cbln4, Pter, Nek11, Adcyap1, Ajap1, Mgll, Mpeg1, Snca, Gstt1, P2ry12,
Edil3, Arap2, Pla2g7, Hebp2, Lama3, Ly86, Sv2b, Zbbx, Capn3, Spats2l, Ooep, Lrrc36, C1ql3, Chrm3, Clrn1, Ramp1, Cmya5, Pcbd1, Fank1, Them5, Dnaaf11, Efhd1, Dnajc22, Rab3b, Tg,
Bhlhe22, Entrep1, Aqp4, Lynx1, Tmem200c, Zdhhc22, Pnma3, Ccn4, Grem1, Slc35f4, 4933407L21Rik, Ephb6, Adcy8, Sh2d7, Phyh, Rftn1, Crym, Gucy1b2, Ndnf, Selenom, Klf15, Stac, Ndrg1, Pde1a, Aox4,
BC026585, Tbata, Ccdc68, Plcd1, Atp6ap1l, Ldoc1, Akr1c13, Rit2, Rasgrf1, Serpinb8, Filip1, Has2, Ccdc190, Ebf2, Slc7a3, Ephx4, Atp4a, Gm45194, Pde11a, Fndc5, Fam184b, Ache, Tcfl5, Popdc1, Susd1,
Nsmf, Nebl, Gsdmd, Pi16, Ifi203, Alpk1, Spock3, Slc35f2, Stxbp6, Itgbl1, Sln, Mndal, Ppp1r3c, Synpr, Rgs22, Hexb, Fcrl2, Sdsl, Zpld1, Btn2a2, Arsj, Kcne5, Mybpc1, Armh4, Itprid1,
A530084C06RIK, Nrp2, Cpm, P2ry13, Npsr1, Eps8, Enc1, Ndst4, Arhgap15, Hpgds, Cd274, Ppp2r2c, Tll1, Prnp, Sla, Slc35e4, Cnmd, Lhx9, Selenbp1, Klhdc8a, Mgarp, Slc27a6, Mt1, Trpm2, Ncam2,
Cdh7, Arhgap36, Pdlim4, Gmpr, Aldh3b1, Dapk2, Tdo2, Hsd11b1, Neurod4, Colgalt2, Slc2a9, Gfap, Fggy, Wnt10a, Eno2, Tmc5, Odf4, Vmn2r1, Thnsl2, Ldaf1, Map3k5, Pnliprp1, Iyd, Mt2, Gm12695

Down-regulated or lower (250):
Rpp25 Sertad2 Ccdc177 Cdkn1b Sytl5 Saa3 Cry1 Wnt7a Slc35f1 Rbp1 Rhcg Sst Nfib Usp28 Mycn Adamtsl3 Cntnap5c Kirrel1 2210408I21Rik Sos2 Ttll4 Pax6 Macroh2a2 Myo1b Cd59b
St6gal2 Lmo1 Alms1 Plpp3 Rapgef6 Sp100 Kcnn2 Rhobtb3 Flrt3 Dgkg Slc14a1 Stk35 Ptprk Resf1 Tuba4a 4933415A04Rik Ca14 Clic4 Abracl Syne2 Spata13 Atm Myt1l Mcmbp Tcf4
Cep76 Gm9804 Baz1a Cdk6 Txnrd1 Rara Elfn1 Patz1 Lhx2 Net1 Dck Vangl2 Zfp618 Nlk Gm9285 Pik3r3 Igf2bp2 Igf2bp1 2610318N02Rik Mn1 GM11027 Mthfd2l Gm5784 Itpk1 Nopchap1
Cdk19 Sox11 Zcchc3 Nuak2 Cep152 Sh3rf1 Sox10 Ddhd1 Ccnd1 Sox4 Slc7a6 Rassf2 Blm Hycc1 Garem2 Efna2 Nxph1 Pdp2 Ugdh Rasal2 Dct Fgfrl1 Npas1 Adgrg1 Pou3f1
Rasl11a Pim1 Phlpp1 Rhno1 Peg12 Abtb3 Fzd2 Zfp507 Rnf169 Sacs Atad5 Erbb4 Amer1 Zc3hav1l Rgs8 Utp25 Rai14 Fbrsl1 Sorl1 Msantd3 Psd3 Otx1 Skida1 Ackr3 Bcat1
Dicer1 Neb Mafb Heatr1 Epb41l5 Ism1 Timeless Rcbtb1 Zfp566 Zfhx3 Rad54l Fhod3 Ccdc186 Cmah Gpr17 Rab3c Pou3f3 Epha5 Wee1 Chrna7 Nkrf Tfdp2 Nrp1 Mmgt2 Slit1
Frmd5 Adgra3 Cux2 Npy Cemip2 Gm10330 Dcbld2 Grb10 Shroom2 Ephb2 Fzd3 Gli2 Trib2 Rnf144a Polq Zfp521 E2f2 Dennd4a Hey1 Plvap Zfp599 Exog Gm4994 Glcci1 Mpped2
Lpar1 9030624G23Rik Ube2t Cdc25a Sinhcaf Zscan21 Gabpb1 A930004D18Rik Dmrt3 Cbx2 Cpap Rgs16 Prkd3 Boc Cdon Setd7 Pals2 Nxph2 Cbfa2t3 3110053B16Rik N4bp2 Gpr137b Fbxw7 Pitpnc1 Arx
E130308A19Rik Gm17330 Zswim5 Nol8 Tcf12 Uck2 Actr5 Sox6 Slc32a1 Baiap2l1 Kcnj11 Dennd11 Nup155 Cux1 Elovl2 Cntnap3 Ehbp1 Arb2a Lin9 Tgs1 Cep83 Wdr76 Lhx6 Dpp10 Foxn3 Frmd4a
Septin11 Golm1 Zfta Zc3h12c Amotl2 Thbs1 Dlg3 Slc29a2 Gli3 Cdca7 Septin9 Slc45a4 Hs6st2 Abcc8 Zfyve9 Prokr2 Lima1 Sox1 Zfp532 Stim2 Rbms3 Dclre1b Nr2e1 Cenpv
